Organism: Homo sapiens
Source: Enrichr library L1000 Kinase and GPCR Perturbations
Set type: genes differentially expressed after knockdown, knockout, mutation or overexpression of the named gene
Resource: https://clue.io/

Up-regulated or higher (300):
AANAT, ABL2, ACTL7A, ADAM18, ADARB2, ADAT1, AQR, ARHGAP32, ARHGEF12, ARHGEF15, ARHGEF40, ATP1B4, B3GALT5, BARD1, BMPR1A, BRD1, BRD9, CA5B, CACNA1H, CAMSAP1, CBLC, CCDC57, CCIN, CCR4, CCT8L2,
CDH22, CDK5R1, CEACAM4, CEACAM8, CELSR1, CES3, CFAP46, CFAP69, CFAP70, CHD4, CHEK1, CHRM2, CHRNB4, CHUK, CNTNAP3B, COL4A3, COLGALT2, CPSF4, CREB3L1, CRTC3, CSF2RA, CST8, CTAGE1, CYP27B1, DBF4B,
DBT, DCAF13, DCLRE1B, DCP1A, DDX11, DDX3Y, DEF8, DIAPH2-AS1, DIS3, DKK2, DLGAP4, DMPK, DNAI1, DOCK3, DOCK5, DPY19L1P1, DRICH1, DTNA, DTX3, DUSP12, E4F1, EDC3, EFCAB14, EIF1, ELK4,
ELP6, EPB41L3, ERBB4, ERC1, ETV2, FAM204A, FAM76A, FCAR, FGD1, FLJ20712, FOXD3, FRMPD4, FZD5, G6PC2, GAS8-AS1, GEMIN7, GFM1, GNAI1, GNAT2, GPR161, GPR68, GRIA3, GRID2, GRIK1, GRIN1,
GRIN2A, GRIN2B, H3-3B, H3-4, HCG4B, HCN4, HEATR1, HES2, HMBOX1, HOXA11, IFNA16, IL18RAP, IL22, IL24, IL2RA, IQCK, IQSEC3, IRF4, ISYNA1, IVD, KANK3, KCNJ1, KCNJ14, KCNN1, KCNV1,
KCTD20, KIAA0087, KIF11, KNL1, KRT12, KRT33B, LAG3, LARP7, LCOR, LCP2, LGALS8, LILRB2, LINC00652, LINC01558, LOC100272228, LOC100506571, LOC441204, LOC646934, LOC729799, LPXN, LRIG2, LRP2BP, LRRC2, LRRC40, LRRC41,
LRRK1, LRTM1, LZTR1, LZTS3, MAGI2, MAMLD1, MANEA, MBOAT7, MECP2, MGAT5, MGC2889, MMP27, MOGAT2, MORC2, MOS, MOSPD1, MTCL2, MYF5, MYH3, MYL12B, MYL4, MYO5A, MYOC, NCLN, NDUFB8,
NECTIN3, NEK11, NF1, NFATC4, NLGN4Y, NOL10, NOX3, NR5A1, NSUN7, NUP153, OGT, OR2C1, P2RY13, PAOX, PARP6, PARVA, PASK, PDCD1LG2, PDE1B, PDE5A, PDGFRA, PGK2, PITPNM3, PKD2L2, PMFBP1,
POLRMT, PPP1R37, PPP4R4, PRKCQ, PRO2012, PROP1, PRRC2C, PSG11, PTGS2, PTPN9, PVT1, RAB21, RAB3GAP2, RAB6B, RAD1, RAD51AP1, RAD52, RAP1B, RAP1GAP, RAPGEF1, RBPJL, REPS1, RGS17, RHO, RING1,
RPGRIP1, RPL35A, RPL39, RPLP2, RPS24, RPS3A, RPS6KA2, RUNX1, SARDH, SCAND2P, SCGB1D1, SCN8A, SCUBE3, SETBP1, SGCD, SIAH1, SIX6, SLC22A14, SLC25A24, SLC34A1, SLC6A6, SLCO2A1, SMO, SNAPC3, SNX13,
SNX29P2, SOX5, SP100, SPIDR, SPRY4, SSX5, STK4, SYK, TAF1, TAF1C, TARBP1, TBL1Y, TCF20, TCOF1, TCTN1, TIPRL, TMBIM4, TNXB, TRAF5, TRPM8, TSHZ2, TSR1, UBA52, UCKL1, URB1,
USP10, USP34, UTY, WDTC1, WIF1, WSCD2, YARS2, YIPF3, YWHAH-AS1, ZBTB35, ZFP36, ZFY, ZKSCAN8, ZMYM6, ZNF112, ZNF287, ZNF304, ZNF44, ZNF460, ZNF654, ZNF669, ZNF771, ZNRD2, ZP2, ZSCAN32

Down-regulated or lower (300):
CTDNEP1, STK16, CHMP2A, KLK6, CAMK2G, ACKR2, MAGEL2, RINT1, SNX6, ACTR6, PHLPP1, ALG12, BAG1, SLC15A1, CBARP, ARFIP1, MAP3K10, CIDEC, ZNF783, SLC52A2, CREG1, GABARAPL2, PPM1F, TSC22D2, PPCS,
CEBPA, IRS4, SFRP1, SAP18, TCTN2, FAM174C, NHERF4, HEATR3, TMCO1, ANK1, NDUFAF1, PFN1, EGFL7, PAQR6, HNF1B, SERPINA10, KCTD2, OXCT2, RAB35, GAPVD1, LIMK1, NUP98, RPS13, SLC35A2, APBA1,
OR10C1, DNAJA3, KIF3C, KIF1C, RETREG1, KMT5A, GNAS, SLC39A9, TBC1D31, MCOLN1, LEPROT, SIK2, POLR3F, PIK3C3, HEYL, HMGCL, EVPL, SLC16A7, THRA, LMX1B, SH2B1, EMC3, HABP4, VAPB, SZRD1,
SCT, HTR7P1, FKBP11, TNFRSF21, NUP85, IFNAR2, ACADVL, DMTN, COG4, CAT, RPS29, MYH13, ATP5PD, PMF1, HIF1AN, TADA2A, LIPA, FRS3, UGGT1, GMFG, BNIP1, TIAL1, SGPL1, LRP10, ANKZF1,
FASTKD4, ATMIN, DTNB, ULBP1, H2BC11, PRR7, GLI1, RPL3L, MAZ, SNRNP40, KEL, ATP5IF1, PRDM4, SLC6A13, ARF3, TBXAS1, MCRS1, NIN, MAPRE3, RPL32, FGF17, PPIA, HDAC7, CLCN1, SLC16A8,
MXD3, SCTR, TOM1, SYMPK, KIR3DX1, SULT4A1, SLC35C1, STARD8, RNF208, ARRB1, ARHGAP17, ASPA, ZBTB48, SPHK2, PML, RUSF1, SKIC8, DHRS12, TSC22D4, ORC2, REST, CD5, YIPF2, CPNE3, SRSF9,
CTSZ, ZDHHC14, CTNNA2, NR0B2, CHRD, VPS8, NKX2-8, YJU2B, APOBEC3F, TM9SF1, KCNQ4, SCARB1, BAP1, SKP1, CCDC28A, INO80B, PLCB3, PDE4D, ABO, H2BC13, ILK, POU3F1, MDFI, ATG13, H1-6,
PAPPA, ARSL, PURA, SFXN3, CSNK1G3, PPFIA2, POLDIP2, APOL6, C6orf15, HADHA, FZR1, RND1, MMRN1, PDCD6IP, UBE2L6, SEM1, GLB1L, LGALSL, DARS2, ALKBH1, SLC35F2, CDC42EP2, CAPZB, ATAD2B, TMUB2,
BMPR1B, CPLX2, SIM1, FUZ, PIGV, OXLD1, DNAJC8, CADM3, MEIS3P1, LOC100129648, STOML1, ZFPL1, CEP104, CES1P1, ATG4A, ACSM5, LOC254896, STK11, SSTR1, PPP2R5B, SYNRG, CRCT1, COX6B1, RECQL5, HOXC13,
FOXL1, FANCC, THADA, MRPS27, RAB3IL1, ADRB3, XBP1, XPA, RPL30, GPR107, ABCC1, UBE2L3, BECN1, PRAF2, TRIM25, MTPAP, CNIH1, NKX6-1, MRPS14, POU4F2, SLC18A3, ANKS1B, IBA57, MINDY1, BLVRA,
TUBB4B, TINF2, CASP7, TRPC4AP, ALDOAP2, FAM110D, APEX1, CYTL1, PDX1, HCG26, PAAF1, SNRNP200, COL4A1, NECAB3, FASTKD1, USP16, RPS18, YIF1A, SLC43A1, SLC35B1, DNM1, DUSP3, KHDRBS1, ASIC2, DSN1,
TK1, ZNF410, MGAT2, ELL2, SIRT4, TCN2, RPS10, VPS52, LINC03124, KDSR, TMEM62, PIGC, HNF4A, OGFOD2, ABCB7, STX10, PCYT2, NUP188, DGLUCY, DHX40, NOP14-AS1, MTTP, ABCB11, GAMT, POU6F1

Gene list: SNRK knockdown 96h A375
